Organism: Homo sapiens
Source: Enrichr library LINCS L1000 Chem Pert
Set type: genes differentially expressed after treatment with a drug or compound
Resource: https://clue.io/

Up-regulated or higher (116):
ADSL, AIMP1, ARHGAP19, ATP2B2, ATP8B2, AURKA, BLZF1, BRD3OS, CAMK4, CEP76, CHCHD7, CLIP1, COX7A2, CRB1, CYP2E1, DOCK9, EDA2R, EIF2B3, ENDOU, ERC2, ESR1, ETF1, FBXO7, FERMT2, GPRASP3,
GRIN1, GRK6, HHLA1, IFNAR1, IFT122, IFT81, IGFALS, IGKC, IMPG1, INHBE, INTS9, IQCC, ITCH, KCNK5, KCNMA1, KIF22, KRT4, L1CAM, LHCGR, MEAK7, MPZL1, NPEPL1, NPRL3, NQO2, NR4A2,
OGT, PKLR, PLP1, PLS3, PLSCR2, PLSCR4, PLVAP, PLXDC1, PLXNA1, PLXNB1, PLXNB2, PODXL, POLR3F, POP5, PPIA, PPP1R14B, PRX, PTMA, REEP4, RFPL2, RFX1, RGS5, RIMS2, RNASEH2A, RNH1,
RPA1, RPL18, RPL31, RPUSD2, RRAGA, RREB1, SEC63, SERPINA6, SERPINB13, SERPINB3, SIKE1, SLC22A1, SLC29A1, SLC30A10, SLC35E2A, SLC38A6, SLC38A7, SLC3A2, SNAPC3, SOD2, SPINK2, SPN, SPPL2B, SQLE, SRC,
SRGN, SRPK3, SSTR3, STAMBP, SYNRG, TAFAZZIN, TCF12, TGM2, TMPRSS3, TPI1, TXNRD1, UBR7, WFDC8, WNT7A, WSB1, WSB2

Down-regulated or lower (72):
- ABCC6 (ATP binding cassette subfamily C member 6)
- ABCF3 (ATP binding cassette subfamily F member 3)
- ADCY2 (adenylate cyclase 2)
- AMZ2 (archaelysin family metallopeptidase 2)
- AP1M2 (adaptor related protein complex 1 subunit mu 2)
- AP3S2 (adaptor related protein complex 3 subunit sigma 2)
- ARHGAP15 (Rho GTPase activating protein 15)
- ARHGAP26 (Rho GTPase activating protein 26)
- ARHGAP28 (Rho GTPase activating protein 28)
- ATXN2L (ataxin 2 like)
- BEND5 (BEN domain containing 5)
- BEX4 (brain expressed X-linked 4)
- BLOC1S1 (biogenesis of lysosomal organelles complex 1 subunit 1)
- BPI (bactericidal permeability increasing protein)
- BRD4 (bromodomain containing 4)
- CA12 (carbonic anhydrase 12)
- CALR (calreticulin)
- CARHSP1 (calcium regulated heat stable protein 1)
- CASP2 (caspase 2)
- CCL18 (C-C motif chemokine ligand 18)
- CCL5 (C-C motif chemokine ligand 5)
- CDK19 (cyclin dependent kinase 19)
- CHD7 (chromodomain helicase DNA binding protein 7)
- CIB2 (calcium and integrin binding family member 2)
- CLDN18 (claudin 18)
- COPS7A (COP9 signalosome subunit 7A)
- COPS8 (COP9 signalosome subunit 8)
- CPN1 (carboxypeptidase N subunit 1)
- CREB3L1 (cAMP responsive element binding protein 3 like 1)
- CREBBP (CREB binding lysine acetyltransferase)
- CRLF3 (cytokine receptor like factor 3)
- CSH1 (chorionic somatomammotropin hormone 1)
- CSTF1 (cleavage stimulation factor subunit 1)
- CTNND1 (catenin delta 1)
- DBR1 (debranching RNA lariats 1)
- DHX29 (DExH-box helicase 29)
- DLGAP4 (DLG associated protein 4)
- DNAJC2 (DnaJ heat shock protein family (Hsp40) member C2)
- DPT (dermatopontin)
- DYRK1B (dual specificity tyrosine phosphorylation regulated kinase 1B)
- EBF2 (EBF transcription factor 2)
- EDNRB (endothelin receptor type B)
- EED (embryonic ectoderm development)
- EHMT1 (euchromatic histone lysine methyltransferase 1)
- ELOC (elongin C)
- FBXW4 (F-box and WD repeat domain containing 4)
- FSTL3 (follistatin like 3)
- GATA3 (GATA binding protein 3)
- GH1 (growth hormone 1)
- GLP2R (glucagon like peptide 2 receptor)
- GORASP2 (golgi reassembly stacking protein 2)
- GZMA (granzyme A)
- ING4 (inhibitor of growth family member 4)
- KAT6A (lysine acetyltransferase 6A)
- KDELR2 (KDEL endoplasmic reticulum protein retention receptor 2)
- LYN (LYN proto-oncogene, Src family tyrosine kinase)
- NAXD (NAD(P)HX dehydratase)
- NR0B2 (nuclear receptor subfamily 0 group B member 2)
- NR4A3 (nuclear receptor subfamily 4 group A member 3)
- NUP133 (nucleoporin 133)
- PGRMC1 (progesterone receptor membrane component 1)
- PPP1R17 (protein phosphatase 1 regulatory subunit 17)
- PYCR1 (pyrroline-5-carboxylate reductase 1)
- REX1BD (required for excision 1-B domain containing)
- SATB1 (SATB homeobox 1)
- SDHB (succinate dehydrogenase complex iron sulfur subunit B)
- SLC37A4 (solute carrier family 37 member 4)
- TSPAN3 (tetraspanin 3)
- ZMIZ1 (zinc finger MIZ-type containing 1)
- ZNF783 (zinc finger protein 783)
- ZNHIT2 (zinc finger HIT-type containing 2)
- ZNHIT6 (zinc finger HIT-type containing 6)

Gene set: CPC003 HA1E 6H-rhizocarpic acid-10.0
